Organism: Homo sapiens
Source: Enrichr library Sciplex Drug Perturbation Signatures 2025
Set type: genes differentially expressed after treatment with a drug or compound
Resource: https://jaspar.elixir.no/

Up-regulated or higher (497):
AMBRA1 KHDRBS1 FYCO1 HSDL2 RASA2 SBNO1 SMG7 SH3KBP1 CAPN15 MRPS18B EVI5 UBR4 RHAG CEP120 MEAF6 SPTB CHD6 UBAP2 GAPDH MYBL2 NIPSNAP1 FAM24B PTPRJ DIMT1 ACOT13
STIL SELENOI AP3M1 RNF24 RASSF3 NUP107 CDYL NSMCE1 GALNT10 PPARGC1B HLTF ABCC1 ATP1B3 GYPE SLBP LMAN1 RPS21 EIF4E GPR137 SLC25A2 STRBP ZNF431 DCLRE1C ZNF395 MRTO4
ELP4 FAF1 RFX7 CHD8 CCAR1 CBR4 SLC16A1 ADGRB3 GLUL BRCA2 IKBIP FGF13 NAV1 AGO1 UBE2D2 RPS5 TADA3 ZNF426 SORCS1 PRELID1 CASS4 CDK5RAP2 H2BC15 CUX1 HBG1
ATP13A1 ZNF600 BTBD7 SWI5 EXOC6 SCMH1 XPO6 DESI2 PLEKHA5 DMD TRIM28 LSM14A KRT8 DHRS3 ATXN2L BSG RAP1GDS1 HBA2 FRRS1 RHD EDEM2 TXN2 PIK3CG POTEF ELOVL6
AP2S1 ACTN4 RPL32 HOOK2 NUCKS1 WDR73 SLC25A37 TTI1 ARFIP1 ABI2 TPD52L1 PRKCB NUP98 RSL1D1 ZDHHC5 LDHA MDN1 LRRC47 NUFIP2 MAN1A1 RUVBL2 RACK1 TAF15 SEC61A1 YTHDF2
IPO11 RPL5 LCA5L ACYP2 WDR59 ZNF106 PRKDC UQCRQ BMP2K DIAPH3 MEIOB GGA2 BMPR2 RBMX ECE1 SCAMP3 LIMA1 FAM133B PTTG1IP USP15 NOC2L SMYD4 MTA3 ZMYM1 ZNF346
WAC MAP3K7 RAB11FIP3 EIF3G VIM HECTD1 TMED8 OSBPL9 MYH9 SBF2 CRK CAVIN1 HACD3 HBA1 ENPP3 COX6B1 SMCHD1 KHSRP SET RRN3 FAM168A SPG7 STON2 VAPA SSX2IP
MYLIP TXNIP TCF7L2 DCAF7 GMPR MSMO1 APPBP2 NSD2 NOLC1 BTBD1 TELO2 PLEKHM2 ITGA2B GLS2 SPAG9 UGGT2 YBX1 GPBP1L1 RPL23A FANCI ARID3A NDUFAB1 GSE1 ZNRF1 FYN
JUP ABTB2 NFATC2IP POLE2 RNF4 MBOAT2 PPP1CC SERINC1 LPAR5 FAM178B CENPK EPS15 FBXW7 HERC1 UBC HDAC7 RPL37 ANXA11 CD2AP DDOST TBCA USP6NL SNRPG PCDH9 WWP2
TBC1D5 ATAD3A SERAC1 R3HDM1 SLC8B1 ZFPM1 GLG1 LTBP1 GTF2B SPPL2B FLOT2 EPB41 UBE2R2 CSNK2A2 ST6GAL1 BRINP3 ALDH1A2 PCBP2 CDC73 SORT1 HBZ ABCC5 PTRH2 FKBP8 PICALM
GPBP1 RPS14 LOC112694756 PSMD1 ABHD5 MYO19 HMBS SACK1D PIK3CB RPL23 URB1 HSP90AB1 HNRNPD PAIP2 RPS8 CPEB4 ST3GAL2 GYPC CORO7-PAM16 TMEM44 H2BC8 H2BC11 LRPPRC FAF2 FAXDC2
DNAJC6 NLK KANSL3 TUBA1C KDM6A TET3 RPS6 DNMT3B ATRX RABEP1 ROCK2 KDM4C FTH1 FRMD8 TLN1 MTOR NR2C2 FAM222B TUBA1B HBG2 VDAC2 NR2F6 TIMM44 ADGRE2 HBE1
ZNF609 CMSS1 GATA1 BRIP1 XYLB TMEM164 SCAI INTS1 DFFA BTG1 SLC2A1 SLC2A3 NIPAL3 CCND1 TCF12 CAMKMT SSB XRCC2 KLF1 GSR FAM117A FASTKD1 CDC7 CLNS1A MAPKAPK2
GLO1 SAR1B DNASE1L1 INTS7 WRN U2SURP DMXL2 RNF213 LIMK2 VEZT UBE2K NUCB1 ERBIN UQCRC1 NCALD RAB10 RNF138 CYB561A3 DDI2 EMC1 KANSL1 RHBDD3 DCP2 PKM AFF1
IMMP1L TPX2 DYNC1H1 GNPDA1 RELN HNRNPU KEL LARP1 LARP4 STK17B TFRC SLC25A15 VWDE RPS19 PTPN12 CTBP2 CCT3 RBM15 EXOC4 FLVCR1 NCAPD2 ZMYND8 MTHFR CA8 MOV10
ACSM3 SDE2 CTNNAL1 JPT1 GSPT1 RPL29 WDR31 POLK KIAA1958 TANC2 COX7A2 MACO1 TMEM245 PEAK1 ABCB9 FLNA MARK3 NOP56 RPL35 YME1L1 NME7 HNRNPF DST ZNF429 KSR1
DDX1 SRPK1 FNDC3B RNF41 UBR5 RUNX1 MUSK GALM RNF144A SND1 CNKSR3 RAB11FIP1 CHCHD2 CALU NPRL3 DLGAP3 NHSL3 SF3A2 RDX MYL4 PPP3CB DHX9 PIEZO1 SACK1A PDZD8
ZNF107 LMO2 SRBD1 PILRB BCAS2 SLC7A1 EHMT1 NOSTRIN ZNF367 DCAF17 PNPT1 PHYKPL PRAME POU2F1 MIB1 JAK2 ACSL4 NUP62 ZKSCAN1 ZNF148 NMU VARS1 ZNFX1 EIF4B VPS13D
UBAC1 FHIT GOLT1A ABCA7 POLR2H KDM7A RPL14 CORO1C ZNF808 IGFBP4 UQCRH BCLAF1 MFGE8 RALGAPA2 CCNI TUBB6 IGSF1 XPO1 SOD1 CATSPERB PDCD2 EEF2K MKRN1 MTREX POLA1
APAF1 CYP20A1 RABGAP1L BAZ1B USP48 TOP6BL TALDO1 CAPRIN1 RHCE FARSB WNK1 ARHGAP24 HLA-E NUSAP1 TANGO2 RBL1 HIRA SCAND3 SHLD2 RTN4 ANP32B RAD51B

Down-regulated or lower (500):
ABHD18, ABL1, ABO, ACAP2, ACO2, ACSL3, ACTR3, ADAM9, ADAMTS3, ADD1, ADGRV1, AFF4, AFG2A, AFG3L2, AGPAT5, AGPS, AHCYL2, AHDC1, AHI1, AIG1, AKAP9, ALG13, ANAPC16, ANAPC5, ANGPT1,
ANKRD13C, ANKRD17, ANKS1A, APTX, ARHGAP12, ARHGAP18, ARHGAP21, ARHGAP6, ARID1A, ARID1B, ARIH1, ARL15, ARRB1, ASAP1, ASH1L, ASPH, ATAD2, ATAD5, ATF7IP2, ATG10, ATP2B4, ATP5MC2, ATXN2, BAZ1A, BBX,
BCAT1, BCL2L1, BCOR, BCR, BFAR, BIRC6, BLTP1, BLTP3A, BMPR1A, BRAF, CALR, CAMTA1, CARM1, CATSPER2, CBFA2T3, CCDC138, CCDC91, CCNT1, CCNY, CCT7, CD53, CDC14A, CDC27, CDC42, CDCP1,
CDK19, CDK6, CDR2, CELF1, CENPF, CENPP, CEP128, CEP170, CEP295, CEP350, CEP85L, CFAP161, CFAP299, CFDP1, CFH, CHCHD3, CHD4, CHKA, CHML, CLASP1, CLASP2, CLIC1, CLIC4, CLIP1, CLSPN,
CMC4, CMIP, CNTNAP2, COMMD10, COMT, COPE, COX5A, CREBBP, CRPPA, CSDE1, CSMD1, CTDSPL, CTNNA1, DAND5, DCAF10, DENND1A, DENND1B, DIP2B, DLG1, DNAJC1, DNAJC11, DNAJC5, DNMT1, DPH6, DSTYK,
DYNC1I2, DYNC2I1, E2F3, ECPAS, EFCAB14, EFTUD2, EHBP1, EIF2AK2, EIF3E, EIF4G2, ELAPOR2, ELF2, ENO1, EP300, EP400, EPC1, EPRS1, ERI1, ESRRB, ESYT2, ETV6, EXPH5, EXT1, EZH2, FAM13A,
FAM171A1, FANCA, FBXL13, FBXL20, FBXO11, FBXO28, FBXO42, FCHSD2, FDPS, FER, FGD6, FLNB, FNBP4, FNDC3A, FOSL1, FOXK2, FOXN2, FOXP1, FUCA2, G3BP1, GABPB1, GALNT11, GALNT5, GANAB, GATA2,
GATAD2B, GBE1, GCLM, GDA, GFM1, GFPT1, GMDS, GNAQ, GNAS, GOLGA2, GOLGA4, GOLGB1, GPC5, GRB10, GSK3B, HEATR1, HECTD4, HERC4, HIPK2, HLCS, HMBOX1, HMGB1, HP1BP3, HS2ST1, HS3ST3A1,
HSP90AA1, HSP90B1, HSPA5, HSPA9, HSPB1, ICE1, IGF2R, IL10RB, IMMP2L, IQGAP1, ITFG1, JMJD1C, KAT6A, KBTBD2, KCNQ5, KDELR1, KDELR2, KDM2A, KDM5B, KIAA1328, KIF13A, KIF14, KLHL22, KMT2A, KMT5B,
KPNA4, KPNA6, KPNB1, LAMP2, LATS1, LCORL, LIMD1, LMBR1, LONP2, LRBA, LRIF1, LRPAP1, LRRC61, LRRC69, LRRC8B, LUC7L, MACC1, MACF1, MAN1A2, MAP3K4, MAP3K5, MAP4K4, MBD5, MCAM, MCPH1,
MED13, MEF2A, MEIS2, METTL8, MICAL2, MKI67, MMS22L, MOB3B, MRPS27, MRTFA, MSI2, MTCL2, MTRFR, MYO18A, N4BP2L2, NAA15, NAA25, NCOA2, NCOA3, NCOA7, NDC1, NDUFAF2, NEBL, NEDD4, NEK1,
NF2, NFAT5, NFATC3, NFYC, NIBAN1, NIPBL, NIPSNAP2, NOL10, NOL4L, NOP58, NPEPPS, NPM1, NRDC, NRIP1, NSMAF, NSMCE2, NUMB, NUP153, NUP54, OPA3, ORC3, ORC5, OSBPL3, OSBPL8, OXSR1,
P2RX1, P4HA1, PAFAH1B1, PAN3, PARP4, PBRM1, PCCA, PCGF3, PCSK6, PDCD10, PDIA4, PDIA6, PDXDC1, PHACTR4, PHC3, PIAS1, PIK3C2A, PIK3C3, PJA2, PKIB, PKN3, PMEPA1, PNN, POLE, POLR2L,
PPA1, PPARD, PPIL2, PPIP5K2, PPM1G, PPP1R12A, PPP2R5C, PPP6R2, PRKCA, PRKCQ, PRKRIP1, PRR16, PRRC2C, PSMA1, PSME3IP1, PSME4, PTPN4, PTPN7, PTPRA, PTPRC, PUM2, PUS7, QKI, R3HDM2, RAB22A,
RAB27A, RAB3GAP2, RB1CC1, RBBP4, RBFOX2, RBM14-RBM4, RBM26, RBSN, REEP3, RHOA, RHOBTB3, RNASE1, RNASE3, RPL13A, RPL22, RSBN1L, RSF1, RSL24D1, SATB2, SCFD2, SCN9A, SEC13, SEC24B, SEMA3A, SEPTIN9,
SFXN5, SGO1, SIK3, SIMC1, SIPA1L1, SKP1, SLC19A1, SLC25A21, SLC25A3, SLC33A1, SLC38A1, SLC6A6, SLC7A11, SLC9A8, SMAP2, SMARCA2, SMIM44, SMURF1, SMYD3, SNAP29, SNX3, SOS1, SOX5, SPTBN1, SQSTM1,
SREBF2, SRPK2, SRRM2, SRSF4, SSBP3, SSH2, SSR1, STAT5A, STAU2, STK24, STK40, STRIP2, SUCO, SUGP2, SUMF1, SUMF2, SZRD1, TAF2, TAOK3, TAPBP, TASOR2, TASP1, TCF25, TENM1, TFPI,
TGFB1, TGFBR1, THRB, TIAM2, TLK2, TMEM117, TMEM165, TMEM192, TMEM59, TMOD3, TNIK, TNNT1, TNPO2, TOMM20, TOMM70, TOP1, TP53, TPM3, TPM4, TPST2, TRA2A, TRAPPC8, TRIM24, TRIM27, TRIM56,
TRIM66, TRMU, TTC17, TTC3, TTC7B, TULP4, TUSC3, TXNRD2, TYW1, UBAC2, UBE2L3, UBN1, UBR2, UBTF, UNC13D, UPF1, USP14, USP25, USP3, USP34, USP42, USP47, USP8, VASP, VIRMA,
VKORC1L1, VPS13A, VPS13C, VPS53, WASL, WSB1, WWC2, XPO5, YARS1, YES1, YWHAQ, ZBTB35, ZBTB38, ZBTB43, ZC3H13, ZC3HAV1, ZEB2, ZFAND3, ZFC3H1, ZFPM2, ZNF562, ZNF800, ZRANB3, ZYG11B, ZZZ3

Gene set: K562 MOCETINOSTAT 10NM 24H
